Set: H2A Isoforms Interplay Wi38 Siz1-Siz2 GSE131574 2
Species: Homo sapiens
Database: Enrichr library RNAseq Automatic GEO Signatures Human
Study: GSE131574
Set type: genes differentially expressed between conditions of a GEO RNA-seq study

Up-regulated or higher (250):
ABCB1, ABCC5, ACER2, ADAM12, ADAMTS14, ADAMTS8, ADAMTSL4, AGPAT3, AK3, AKAP12, AKAP6, ALDH1L2, AMMECR1, ANK1, ANKH, ANKRD1, ANO1, AOX1, ARHGAP20, ARHGAP21, ARID3A, ARRDC4, ARSK, ARVCF, ASAH1,
ATAD1, BEND7, BMP4, BTG2, C1orf198, C2CD3, CALCOCO1, CAPN3, CAV2, CBX6, CCDC3, CCDC81, CCND2, CD36, CD69, CDH11, CEMIP2, CFAP57, CFH, CHST2, CLEC2B, CLEC3B, CLIC4, CMKLR2, CNTN5,
COL15A1, COMMD5, CPA4, CPT1B, CSGALNACT1, CYP4V2, CYTH3, DDB2, DHRS3, DIXDC1, DNAH1, DNHD1, DPY19L4, ECM1, EFNB1, ELN, EML4, EMP3, EPAS1, ERG28, EXOC6, EXTL1, FAM13B, FAM171A1, FAM217B,
FBXO28, FDXR, FER1L4, FGF1, FGF9, FGL2, FNDC3A, FNIP2, GASK1B, GATA6, GCNT4, GDF6, GDPD5, GJB2, GLCCI1, GOLGA8N, GPRC5A, HAPLN1, HTRA1, IFNGR1, IGF1R, IGFBP3, IL20RB, IMPA2, INHBB,
INSR, IP6K1, IQSEC1, IRAK1, ITGB5, ITPKB, JAG1, JAZF1, JCAD, KANK2, KBTBD8, KCNJ2, KCTD16, KIAA1217, KIF17, KIT, KLF3, KRT18, KRT8, LAMA1, LAMA3, LAMP1, LATS2, LBH, LCAT,
LDLRAP1, LPAR3, LRATD1, LRRC32, LRRN4CL, LTBP2, LY96, MAMDC2, MAPRE2, MEGF9, MEST, METTL15, MFAP2, MFAP3, MFAP4, MFN2, MGARP, MOXD1, MSRB3, MTUS1, NACC2, NDUFC2, NPTN, NRAS, NRBF2,
NUAK1, NUPR1, OLFML2A, OLR1, ORMDL3, PDCD4, PDE11A, PEAR1, PGM5P2, PGPEP1, PHF10, PI4K2A, PKD1L2, PLAT, PLSCR4, PLXNA2, PNRC2, PODN, PPIB, PPL, PPME1, PPP1R3G, PRKCE, PSEN2, PTGDR2,
PTGES, PTGIS, PTK2B, PTPRH, PTPRQ, QRICH2, RAB11FIP1, RAB22A, RAP2B, RDH10, RELN, RGCC, RHOQ, RIMBP3B, RMND5A, RPS4X, RTL1, SAV1, SCG2, SCN11A, SCN5A, SERPINE2, SETD7, SHANK2, SHISAL1,
SHLD2, SLA, SLC1A7, SLC20A2, SLC26A2, SLC2A3, SLC30A1, SLC30A7, SLC40A1, SLC6A6, SMIM11B, SPATA18, SRGN, STING1, STX11, STXBP5, SULF1, SVIL, SYNE1, SYNPO2, TEK, TG, TGFB1, TIAM1, TIGAR,
TIMP3, TMED5, TNFSF18, TNXB, TP53INP1, TPRG1L, TRIML2, TRMT9B, TRNP1, TSC22D3, TXNIP, VAT1, VAT1L, VLDLR, VPS4B, VWA5A, WNT2, XIRP1, YBX3, ZBTB20, ZDHHC20, ZFTA, ZMAT3, ZNF460, ZNF468

Down-regulated or lower (250):
ITGAV, ATP5F1C, AIDA, MECOM, CDK6, ASPH, TMOD2, SERPINB2, COL3A1, ANLN, ACP3, CREBL2, PA2G4, C6orf89, ADGRL2, BAALC, ATP2B4, APPL1, LEPROTL1, BTBD1, MME, CEP55, CMTM4, CAV1, MSN,
NCSTN, OTUD4, TACC1, GK, SPOCD1, RP13-1032I1.10, PCDH18, ARHGAP19, CDS2, MLEC, UGGT1, RETREG2, NPTX1, LRRC58, CNOT9, CD82, SOD2, H2AZ2, TXNDC5, CD109, NT5DC2, B4GAT1, BMP2K, FGF2, FADS1,
CAMSAP2, MANBA, GGH, CHCHD3, GNAQ, BTN3A2, SYT11, ABCC4, PRRX1, TBX5, MCFD2, SHROOM3, DLGAP5, SH3PXD2A, RNF157, DSEL, MKI67, CD46, ZC3H11A, INSIG1, CENPE, ARL15, YWHAQ, TOP2A, ZMYND11,
ABI2, SEPTIN2, SCRN1, BICC1, SLC71A1, NEK2, MMP1, RBSN, HEG1, THSD4, SLC16A7, STARD4, CASP3, FZD6, ARHGAP11A, H2AZ1, TOMM22, NLN, CEP20, LIN7C, GPSM3, EIF3K, SACS, VCAN, ICMT,
SNX18, NCAPG, ANAPC1, AP2B1, TUBA1B, TMED10, FEM1B, SMN2, COL5A2, INPP4B, ATP5IF1, SELENOF, ZBED6, ITGA2, MOB1A, SLC16A2, ARHGAP35, NRIP3, BMAL2, ATP5F1B, CHN1, USP46, IGFBP5, IQGAP3, MID1,
CPD, RRM2, MICAL2, PIP4K2B, NRG1, PTTG1, AKR1B1, SLC9A7, CLMP, SLC44A2, LIPA, IRAK2, KATNAL1, CD248, TMEM181, PTP4A2, CCNA2, VEGFC, GJC1, NID1, LARS2, CCNB1, TNFRSF19, NUF2, PEG10,
IL1R1, MMD, PRRG1, H1-3, RMDN3, MRPL19, NFATC4, SMC4, NECAP1, BMPR2, TNC, NMD3, ZXDB, ITGB3, WNT5A, DICER1, PDE5A, CSRP1, TRIM55, SZRD1, GSPT1, ARSB, BUB1B, SNAI2, PTGS1,
AMPD3, GNPTAB, ASPM, MYPN, SLC7A5, BPNT2, VDAC3, EAF1, P3H2, XYLT1, KCTD12, PPIF, GALNT10, CENPF, CLDND1, PAK1, HECW2, ABHD2, NDST1, PSMB8, PHLDA1, F2RL2, UROD, CERK, HSD17B12,
CCNY, NOTCH2, PLOD2, MAPK1, DLC1, NCEH1, MAN2A1, KNL1, SV2A, PRC1, LONRF1, TPX2, TUBA1A, NXPE3, CDC42SE2, ZNF146, PRKAR2A, PRKG1, MAP1A, BIRC5, HMGB3, AC090094.1, POMK, NDC1, PTGR1,
DNAAF9, UBE3C, NRP1, DLST, HMGA2, KIF14, ZNF804A, LHFPL2, ARPC1A, ADGRA3, BACE1, ATP8B1, FUCA2, TVP23B, ANAPC13, YWHAG, TRABD2A, RASSF3, USP13, FADS2, EFEMP1, OLFML3, AFF4, MASP1, GREM1
